# Partitioning Rnas Sperm GSE62874 1

Organism: Mus musculus
Source: Enrichr library RNAseq Automatic GEO Signatures Mouse
Set type: genes differentially expressed between conditions of a GEO RNA-seq study

Up-regulated or higher (250):
Gpm6a, Itch, Nedd4, Arsk, Cldn1, Skic8, Akr1b7, Mapk7, Hsd17b10, Lyst, Bbs12, Hbb-bt, Dmac2l, Coil, Gbp9, Ccs, Enox2, Defb43, Prorp, Dnajc10, Chchd5, Tmem14a, Gpx5, Il33, Iah1,
Bpifa6, mt-Co3, Ldha, Nynrin, Wars1, Med13, Rab17, Spink8, Clic3, Tent5d, Eef1a1, Adh1, Slc39a8, Cuzd1, Rab9, Yae1d1, Gstk1, Gpx3, Fkbp1b, Dusp6, Timm23, Bcs1l, Zfp790, Spaca5, Psap,
Ss18l2, Gkap1, Vegfd, Tmem62, Wnk4, Dnajb9, Kpna2rt, Rps23, Pygo2, Igf2r, Calr, Ppcs, GM17711, Tyw2, Pianp, Gm15500, Slc35f2, Igkc, mt-Cytb, Spink10, Cdh1, Cish, Ywhab, Lamp2, Cd164,
Zkscan16, Hoatz, Emb, Rpl14-ps1, Gm12469, Acot1, Taf1c, Ocrl, Scg5, mt-Atp8, mt-Nd2, Cyp4a12b, Gm15644, Cxcl12, Ceacam10, Gm38237, Fgl2, Ncam1, Usp9x, Crisp1, Nxf7, Ebp, Pla2g4a, Srrm1, Pnrc1,
Myo6, Dus4l, Plagl1, Zmynd11, Gabrp, Arf1, Prdx1, Or5ac15, Zfp809, Pcdha4, Gm20775, Gale, Gm6051, Tm9sf2, Gm29216, Rab5a, 1600014C10Rik, Slc35b2, Abcb5, Adgrf1, mt-Nd5, Gnmt, Slc49a3, Vps26a, Akap8l,
Ackr3, Zfp97, Hexb, Fgf1, Slc25a53, Qrsl1, Ssr1, Kansl2, Adam7, Wfdc15b, Niban1, Rps6, Sorbs2, Olfml1, Hectd1, Fam3a, Gdpd4, Cd52, Pcbd2, Sdc1, Myo1b, Lrp2, Impa1, mt-Co2, Sirt4,
Hspa8, Or13a28, Kbtbd3, Samd12, Cenpn, Ppp2r3c, Hpgd, Tarm1, Hdlbp, Zfp867, 1700013D24Rik, Idnk, Tbcc, Xrcc5, Fgf7, Lrrc24, Syt10, Cyb561, Pgrmc1, mt-Nd4, Ankrd66, Polr2d, Canx, Gspt2, Ppa1,
Plscr3, Rpl3, 4930550C14Rik, Lman2, Gm14412, Zfp72, Hacd4, Hdac6, Nipal2, Slc25a48, Hint1, Acsl4, Vmp1, AW209491, Calm1, Cpa3, Cryl1, AI464131, Slc16a4, Sort1, Smarca1, Gm16042, Dclk2, Pdcd2l, Gm27039,
Cyp4a12a, Zfp1009, Gnb1, Zbed6, Znrd2, Vps26c, Chordc1, Lrrc47, Pate6, Ube2v1, mt-Nd1, Ptgs2, Cldn8, Nup62cl, Akap9, Kctd12, Gsta2, Akr1c12, Ccdc177, Slc25a28, Serpina1f, Itm2b, Syap1, Rps27a, Arg2,
Lysmd2, Serinc3, Mtrnr2l7, Ago4, Mtln, Mtcp1, Abcg2, Glb1l2, Rsph3b, Tmbim4, Mroh9, Scd1, Dnajc14, Epcam, Ptprz1, Cpt1a, Aplp2, Akip1, Gabarap, Gk, Sgpp1, mt-Co1, Adcy6, Frk, 4921513D11RIK

Down-regulated or lower (250):
Phrf1, 4930407I10Rik, Dnajc22, Fhod1, Clcn7, Trim41, Bicra, Gm12901, Prkag3, Ankmy1, Tmc7, Ttc34, Rhox8, Evi5l, Cntnap5a, Mfsd2b, Cntrl, Slc16a7, Fam229b, Ntrk3, Ypel4, 1700001O22Rik, Tmprss15, Ttc22, Ppm1f,
Ppp2r3d, Gpat3, Dynlt5, Sh3gl2, Gfra2, RP24-116C19.5, Psd, Trip13, Zdhhc4, Slc68a1, Bicd1, Tubg1, Egr3, Aldh1l2, Iqcf6, Meiosin, Gm4468, Ovgp1, Col1a2, Gpc6, Glyctk, Jup, Gm2178, Gm4962, Tshb,
Rab11b-ps2, Hoxb3, Pou2f2, Acsf3, RP24-78F23.1, Actl11, Spatc1, Nfkbib, Ovca2, Rexo1, Flvcr2, Dsg1b, Syngap1, Haus8, Nectin2, Mycbpap, Brd9, Gm8805, Traf1, Prrc2b, Septin12, Stpg3, Ccdc9, 1700020A23Rik, Igsf11,
Fbxo24, Mast4, A130057D12Rik, Aknad1, Atat1, Gm7536, Sppl2c, Osbpl7, Pick1, Ncan, Ttf1, Git1, Casc3, Spag4, D2hgdh, Mllt1, Syk, Nlrc5, Grina, Hemgn, Cplx2, Spata31e2, Gm7468, Dvl3, Qars1,
Cbfa2t2-ps1, Mroh3, Pcsk7, Vmn2r42, Cdc50c, Gm15653, Ehmt2, Scarb1, Map4k4, Synj2, She, Pxk, Pomt1, Slco5a1, Spata32, Gm18537, Ttc23, Sfi1, Zfp219, Acrbp, Gata3os, Cdk18, Slc9a1, H2bc11, Kcnt1,
Pappa, Cnga1, Gm13414, Pabir3, Lman2l, Atp1a2, Gm6729, Pkd1l3, Gm8935, Trim17, Gm20517, Cacna2d1, RP24-502D8.3, Tnfrsf13c, Tex26, Ace, Vmn2r60, Map7, Ear-ps8, Akp-ps1, Skp2, Nop2, Prr3, Cd33, Apol11b,
Wdr37, Gpi1, Spmip8, Map3k12, 4930444P10Rik, Erhrt-ps, Lrrc36, RP23-422L16.28, Ttbk1, Fbrs, Atg7, Per1, Inpp1, Cbarp, Phgdh, Sirt2, Spata31d1a, Gucy1a2, Lrp5, Brpf3, Acacb, Morc2a, Mamstr, Slx4, AC233742.1,
Ficd, Carf, Sfxn3, Abl1, Gm9353, Dnhd1, Bicd2, Ptp4a3, Ston1, Mgat5, Lipe, Ccdc28a, Dnaaf4, Nfatc1, Prokr2, Gm15517, Iqcf5, Gcm1, Rapgef4, Zan, Rbx1-ps, Gm10382, Ppp1r18, Gm6811, Gfy,
Rasa3, Flt3, Gab3, Map1lc3a, Cfap99, Garin5b, Gm29427, Dkk1, Paqr3, Gm5334, Gm5174, Cbln1, Zfyve28, Zfhx2, Rgs3, Plppr2, Ankrd54, Adgrd2-ps, B4galnt3, Mon1b, Mllt11, Rapgef2, Abhd4, Fbxo2, Bcr,
Hmx2, H2ac23, Lmtk3, Mylk4, Eif4e3, Spaca6, Zc3h13, Ntm, Anapc2, Usp2, Spem1, Garnl3, Abcd1, Gm13233, 6430550D23Rik, Gm29668, Osgin1, Slc35f1, Serpinh1, Gm7732, Gm2042, Gm19203, Nos1, Midn, Ccr4

Study: GSE62874
